Organism: Homo sapiens
Source: Harmonizome dataset NIBR DRUG-seq U2OS MoA Box Gene Expression Profiles
Set type: drug perturbation
Association: gene-drug perturbation associations by differential expression of gene following drug perturbation
Measurement: gene expression by RNA-seq

Increased expression (1):
PPDPF

Decreased expression (1):
- CARD10 (caspase recruitment domain family member 10)

Gene set: OA-46-YF15_0.01uM
Dose=0.01uM, H-Asp-Glu-Val-Asp-al, Apoptosis Inhibitors;Caspase 3 Inhibitors;Caspase 8 Inhibitors targeting CASP3, CASP8 (Novartis, 9847059)
Link: https://pubchem.ncbi.nlm.nih.gov/compound/9847059
